Organism: Mus musculus
Source: Enrichr library Gene Perturbations from GEO
Set type: genes differentially expressed after knockdown, knockout, mutation or overexpression of the named gene
Resource: http://www.ncbi.nlm.nih.gov/geo/

Up-regulated or higher (347):
1110065P20Rik, 1700003E16Rik, 1700061N14Rik, A630038E17Rik, Acly, Acot7, Acsl5, Ahnak, Ahsp, AI790276, Aldoa, Anapc13, Ankrd13a, Antxr2, Ap2s1, Apobec3, Apoo, Aqp9, Arhgef2, Arl4c, Arl6ip5, Arln, Asb2, Atf4, Atp5mc3,
Atp5pb, AU020206, AW112010, B4galnt1, Bcap31, Bcl2a1a, Bex3, Bex4, Btla, C1qtnf12, Ca1, Ca2, Cacng7, Calr, Capns1, Casp1, Casp4, Cbfb, Ccdc61, Ccl21a, Ccl5, Ccr2, Cd3d, Cd44, Cd52,
Cd74, Cd81, Cd82, Cdc42se2, Cdca7l, Cdca8, Cdk6, Ceacam2, Chdh, Chsy1, Cks1b, Cks2, Cnih1, Comtd1, Cotl1, Cox17, Cox19, Cox5a, Cox6b1, Cox8a, Crip1, Crlf2, Csde1, Cst7, Ctcf,
Ctla2a, Ctla2b, Ctsd, Ctsw, Cxcr3, Cxcr5, Cxcr6, Cyba, Cyfip1, D17H6S56E-5, Dalrd3, Dcaf13, Ddx3y, Dhrs1, Dmap1, Dnajc21, Dok5, Dtx1, Dynll2, Efhd2, Egr1, Eif2s3y, Eif4g1, Eif5a, Elp2,
Eomes, Ermap, Etfb, Evx2, F2r, F8a, Fam170b, Fam3c, Fam98b, Fau, Fbxw22, Fcmr, Fen1, Fis1, Flot1, Fth1, Fyb1, Galk2, Gatm, Glrx5, GM19558, Gm36723, Gm4076, Gm5526, Gm6030,
Gm6756, Golga7, Gpi1, Gpr155, Gpr68, Gpx1, Grin3b, Grn, Gstp1, Gvin1, Gypc, Gzma, Gzmk, H2-Aa, H2-Eb1, H2-Oa, H2-Q6, H2az1, H4c3, H6pd, Hacd3, Haus4, Hcls1, Hcst, Hmga1b,
Hmgb1, Hmgb3, Hopx, Hpcal1, Hprt1, Hps4, Hsp90ab1, Hsp90b1, Hspa1b, Hspa5, Hspd1, Icos, Id2, Ifi27, Igh-VJ558, Ighg1, Iglc3, Ikzf2, Il17rb, Il18r1, Il21, Il4, Il7r, Insl3, Irf1,
Itgb2, Itm2c, Izumo1r, Jund, Kdelr1, Klra3, Klrg1, Lax1, Lcp2, Ldha, Lgals1, Lgals3, Lgals9, Lmf2, LOC100048884, LOC100504949, Lpar6, Lpxn, Lsp1, Ly6a, M6pr, Maf, Malat1, MARC2, Mia2,
Mib2, Mir142, Mki67, Mogs, Mrps12, Ms4a4c, Mt2, Myb, Myl6, Myo1f, Mzb1, Ndufa1, Ndufa13, Ndufb7, Ndufs2, Ndufv2, Neat1, Nek7, Ngrn, Niban1, Nkg7, Npepl1, Nptn, Nudt3, Odc1,
Pabpc1, Pabpc4, Pcna, Pdcd1, Pde2a, Pde3b, Pgk1, Plaat3, Plac8, Plcb2, Pnp, Pomp, Ppp2r1a, Prr13, Pskh1, Psma4, Psmb10, Psmb5, Psmb9, Psmd3, Psmd6, Ptbp1, Ptger4, Ptgr1, Ptgr3,
Ptma, Ptpn22, Ptprcap, Ranbp1, Rars2, Rassf7, Rbm43, Rbm7, Rexo2, Rilpl2, Rnaset2b, Rnf111, Rnf145, Rnf149, Romo1, Rpl37a, Rpl38, Rpl4, Rpl41, Rps23, Rps6-ps4, Rpsa, Rtn3, S100a10, S100a11,
S100a4, S100a6, Sap18b, Scamp3, Scn1b, Selenow, Sema3f, Senp3, Serinc3, Serpina3g, Sh3bgrl, Sh3bgrl3, Shkbp1, Slc50a1, Smg9, Smim48, Smpdl3a, Snord104, Snrpe, Snx25, Sostdc1, Spata13, Spcs1, Spcs3, Spef1l,
Sptssa, Srgn, Sting1, Stx5a, Syngr2, Tap2, Tapbp, Tbca, Tbcb, Tbx21, Tcf19, Tet3, Thtpa, Thy1, Tmed9, Tmem14c, Tmem160, Tmem247, Tmem50a, Tnfrsf18, Tnfrsf4, Tomm6, Tpi1, Tpra1, Traf3ip2,
Trgv1, Trgv3, Trgv4, Tsg101, Tspan9, Tstd3, Tuba1b, Txn1, Uba7, Ubl4a, Unkl, Uqcc6, Uqcrb, Uqcrfs1, Vcp, Vdac2, Wipf1, Ybx3, Zbtb16, Zcchc18, Zfp1, Zfpm1

Down-regulated or lower (253):
Dnaja1, Cnn3, Eno1b, Tmem128, Eif2s3x, Trim56, Pttg1, Tdrp, LOC100504120, Rp9, Gt(ROSA)26Sor, Fam168b, Zfp955a, Gm10268, Cytip, Foxp1, Fam78a, Gm5643, Ero1a, D730035F11Rik, Hsdl1, Fkbp1a, Prkd2, Actn1, Zfp53,
Rps5, Samd9l, Erdr1x, 6720418B01Rik, Pcnx3, Wasf2, Rps11, Pdk1, Dmac2l, LOC100045848, Morf4l1-ps1, Rpl28, Rps17, LOC630855, Filip1l, Cd3g, Helz2, Ifi47, Lypd6b, Hmgn2-ps1, Shisa5, Gm6402, Ccr7, Cd96, Ddit4,
Pcbp2, Rps15a, Myl12a, Lrif1, Msn, Klf2, Igkv6-23, Gm20559, Tprg1l, Atp6v1d, Rasa3, Ifi209, Mettl9, Smad7, LOC665506, Rpl12, Rgl2, Ciao2b, Dmxl1, Eif1, Gm6788, Hsd11b1, Btg2, Taf9-ps, Rps25,
Abracl, H2-Q7, Gpr18, Ssh2, Zfp809, Rpl27, Rab3ip, Cct5, Rpa1, Plekhg2, Abtb2, Rps26, Xist, Crlf3, Gucd1, Acp5, AI467606, Gm8203, Skp1, LOC100503721, Hnrnpa1, Ddx39a, Mfhas1, Card6, Tcp11l2,
LOC381765, Tgfbr3, Ifit2, Rpl31-ps12, Nlk, Trrap, Srp72, Rap1b, Pdlim4, Lamtor5, Npc2, Fbxo11, Rpl15, Rps18-ps6, Pik3r5, Sat1, Txnip, Ice1, Kbtbd2, Rsrp1, Enc1, Gm12481, Klhl6, H3f5, Tstd2,
LOC100503297, Tmem71, Ttc13, Tgfbr2, Cd69, Grpel1, Actr6, Dhx15, Sptan1, Tlr1, A130040M12Rik, Tpm4, Oxct1, Atp10d, Gigyf1, Cd28, Rpl35a, Pcbp1, Rpl6, Coro1a, Eif3h, Rgcc, C230085N15Rik, Tesc, Grk6,
Bud31, Rplp0, Tuba1a, Mndal, Rpl7, Trav9d-3, Esyt2, Slc12a7, Taldo1, Ppp1r13b, Ms4a6b, Armcx2, Ets1, Tes, Dhx40, Tsc22d3, Sgk1, Cyb5a, Actb, Fam117a, Dock11, Tcf7, Capza1, Chaserr, Cox7a2l,
Smad4, Slc28a2, Cmtm6, Dnajb1, Satb1, Mcl1, St8sia6, Gm10335, Nme2, Gm19579, Trappc8, Med20, Rgs19, Paip2, Itm2a, P2ry10, Twf2, Gm10709, Trat1, Sell, Nae1, Rpl8, Rps7, S1pr4, Dgka,
Sesn1, Pam16, Gm12508, Slc35b3, S1pr1, Uspl1, Psmb3, Selenop, Eed, Rack1, Emg1, Kpna4, Rpl39-ps1, Lef1, Tubb5, Gm3150, Gm11346, Taf1c, Rnf167, Zfp871, Tmem123, Scp2, Rpl37rt, Rpl35, Edem1,
Rpl7a, Rasa2, Ranbp10, LOC100503055, Uba52, Emb, Rpl10, Rpl14, Pik3ip1, Ccm2, Cat, Bach2, Slc25a5, 3930401B19Rik, Icam2, Tmem131, H2ac25, Calm1, Mdh2, Mgst2, Saraf, Sit1, Eif3f, Rpl26, Dapl1,
Cxcr4, Kdm3a, Slc44a2

Set: Itk KO mouse GSE12465 sample 1553
Study: GSE12465
